Organism: Homo sapiens
Source: Enrichr library LINCS L1000 Chem Pert
Set type: genes differentially expressed after treatment with a drug or compound
Resource: https://clue.io/

Up-regulated or higher (15):
- ZC3H7B (zinc finger CCCH-type containing 7B)
- DYNC2LI1 (dynein cytoplasmic 2 light intermediate chain 1)
- CCDC25 (coiled-coil domain containing 25)
- ASGR2 (asialoglycoprotein receptor 2)
- DPYD (dihydropyrimidine dehydrogenase)
- HHEX (hematopoietically expressed homeobox)
- CDC42SE1 (CDC42 small effector 1)
- NMT1 (N-myristoyltransferase 1)
- MELK (maternal embryonic leucine zipper kinase)
- BRCA2 (BRCA2 DNA repair associated)
- ACSF2 (acyl-CoA synthetase family member 2)
- NRF1 (nuclear respiratory factor 1)
- CEACAM5 (CEA cell adhesion molecule 5)
- PVRIG (PVR related immunoglobulin domain containing)
- PTK2B (protein tyrosine kinase 2 beta)

Down-regulated or lower (25):
- ACKR1 (atypical chemokine receptor 1 (Duffy blood group))
- ADK (adenosine kinase)
- ALPG (alkaline phosphatase, germ cell)
- CTTN (cortactin)
- DKK3 (dickkopf Wnt signaling pathway inhibitor 3)
- DTNA (dystrobrevin alpha)
- HAVCR1 (hepatitis A virus cellular receptor 1)
- HTR5A (5-hydroxytryptamine receptor 5A)
- IL16 (interleukin 16)
- IL1R1 (interleukin 1 receptor type 1)
- ITGB1BP1 (integrin subunit beta 1 binding protein 1)
- LHCGR (luteinizing hormone/choriogonadotropin receptor)
- MAP2K2 (mitogen-activated protein kinase kinase 2)
- MEIS3P1 (Meis homeobox 3 pseudogene 1)
- MTMR7 (myotubularin related protein 7)
- NBR1 (NBR1 autophagy cargo receptor)
- NCR3 (natural cytotoxicity triggering receptor 3)
- PRAF2 (PRA1 domain family member 2)
- PRAMEF11 (PRAME family member 11)
- PRDM16 (PR/SET domain 16)
- RRAGA (Ras related GTP binding A)
- TCF12 (transcription factor 12)
- TJAP1 (tight junction associated protein 1)
- ZDHHC11 (zDHHC palmitoyltransferase 11)
- ZNF821 (zinc finger protein 821)

Gene list: CPC008 A375 6H-BRD-K45399554-10.0
